Organism: Homo sapiens
Source: Enrichr library LINCS L1000 Chem Pert
Set type: genes differentially expressed after treatment with a drug or compound
Resource: https://clue.io/

Up-regulated or higher (31):
APMAP ASAP2 ASMTL ATXN2L CACNA1D CACNA1G CRELD2 CSGALNACT2 DTNA GATA2 GJB3 HAVCR1 HTR5A IGHM IL16 ITFG1 KLF9 NPEPL1 PAFAH1B3 PKLR PLPBP PPP1R14B REEP4 SOX11 TAOK2
TBC1D1 TCEA2 TMEM106C USP6NL WNT7A WSB2

Down-regulated or lower (15):
NAV2, EBNA1BP2, BCAT1, BLK, APRT, DENR, ZSCAN18, ALDOA, AGRN, JPT2, APOD, AKR1C1, CD3E, ANXA2P2, ZSCAN2

Set: CPC004 VCAP 6H-liothyronine-10.0
